Organism: Homo sapiens
Source: Harmonizome dataset CM4AI KOLF21J CRISPRi Gene Perturbation Atlas
Set type: gene perturbation
Association: gene-gene perturbation associations by differential expression of gene A following perturbation of gene B
Measurement: gene expression by RNA-seq

Increased expression (268):
CALHM2, PIH1D2, P2RY6, SCNN1B, DUSP2, EPHA5, KRT86, DDX43, KISS1, TAS2R19, TLE2, NUTM2G, KCNAB3, ERICH6B, SCARA5, CCDC178, LY6L, MINDY4B, VWF, NR4A3, NEXMIF, TMPRSS11F, TMEM272, RAMP1, SHOX2,
CNR2, FOLR1, HES7, HTR6, AKR7L, KRT27, DDN, CDNF, TSGA13, DUXB, CD14, SPINK4, SLC16A11, SLC6A2, TMEM176A, BSND, TRIM15, DNASE1L2, ADIPOQ, OR2B6, SIRPB2, TMEM217, KCNE1, NEUROG3, LGR5,
ATP1A4, PRPF40A, B3GNT8, MMP13, PRDM16, LGALS2, PGBD4, MYO1A, OR2AJ1, TNFRSF9, OSR2, OR2AG1, MUC5B, KSR2, RSPO1, SSTR5, TAL2, SLC23A3, OTUD6A, CXCL2, SFTPB, ABCG4, NRXN2, NAPSA, SPMAP2L,
MLN, PLCZ1, MYZAP, KLB, IQCF1, SRPK3, XKR3, ZNF442, TSPAN8, ZNF705D, STX11, RD3, TCERG1L, MAP3K4-AS1, H2AC20, DEFB131B, DUSP29, CBLIF, GMCL2, IRAG2, GPR34, MGAM, SIM1, MLANA, GRIPAP1,
ZNF436, LIPJ, FAM3D, ZNF98, GPR35, SLC22A11, P2RY8, HNF4A, PIGR, FAM90A26, FOXD1, RHOXF2, IFIT2, LTB, COX8C, C1QL2, BARHL1, PDE1B, OR2AT4, ULBP1, CLEC3A, TNFRSF19, NXPE2, MYBPHL, PTGDR,
DNAH12, CEBPE, EFCAB9, HSD17B13, QRFP, KLHL6, ETNPPL, PTGIR, CYSLTR1, HSPA1L, KCNK9, KCNK3, ACRV1, FZD1, KRT14, UBQLNL, CAV1, MBOAT4, SHISA8, APOH, VAX2, CYP2D6, TRIM7, CYP2A6, MAP3K13,
IL21R, LMOD2, P2RY13, RAD9B, ISLR, ANKRD20A1, MRPL18, SFRP5, TTC16, TEX12, KLK3, BAHCC1, CALR3, ITGB7, DND1, NR5A1, SVOP, TDRD10, HTR1B, NPHS2, TPPP2, TAF7L, APOC4, DRD4, CHRNA1,
RTN4RL1, ANKRD30A, IDI2, APOA1, IRX5, C10orf105, NEUROD2, ICAM4, ASCL3, KIF12, OR14A2, ANKRD30B, TSSK1B, WFDC13, IL18R1, GOLGA8N, ZNF804B, ARSH, FGF7, FGF8, FXYD3, TIE1, TEX29, SMPD3, RGPD5,
ALLC, PTPN9, TRPM2, PATE2, CITED1, SLITRK1, EPX, PLGLB2, ABCA13, TBC1D28, SLC25A31, WNT10B, KCNH1, MSLN, MAPT, SEC23A, EMSY, IQGAP3, ABCA2, XIRP2, SYCP3, TTLL13, CPLANE2, LANCL2, PRIM2,
PAK2, KIAA1549, TBC1D14, H3C12, CHRNB1, NEK8, RBSN, PHIP, KIF21B, ANAPC16, PDRG1, MPPED2, SMARCD2, SLC2A11, MTMR4, TBC1D2B, SPTSSB, ZFP2, CCDC71L, FAR2, GOLPH3, HTR7, REV1, CELSR2, SWSAP1,
TOR1A, RHD, TCEAL1, RPS15, GAR1, COX5A, ZNF454, DTWD1, JAG1, ULK3, ZNF157, HARS1, ZNF14, TRIM17, JAK3, NSF, SOCS5, PWWP2A

Decreased expression (117):
HLA-DRA VMAC TMEM131L PKD1L3 TMEM129 FBXO46 CD7 BBS7 RAB11B ZNF582 SYCP2L OMG ACTB RNF212B PRR11 BMPR1A TMEM42 KLC1 MELTF PNMA8C AOAH FKBPL GCNT7 EDEM3 LMAN1
NTS APOBEC3B COMT CADPS IQCN LRRC55 RNASE1 NPRL3 LGALS4 F7 PRR22 CNTN3 NECTIN4 FAM178B OR8D4 IFIT1 DNAI2 CXCL16 HORMAD2 TOMM20L RASA4B TMEM184A ZNF396 BAIAP3 CD27
TBXA2R NMBR CLEC4G RASA4 CCDC152 HSF4 INCA1 TMED6 CDC42EP1 DEFB134 TEKT2 TNS1-AS1 TOMM40L LY6G5C PCDH20 FKBP4 RFX1 ABCB7 SERINC2 CCT8 PRPF39 TMEM154 JUNB ZNF691 ANGPTL1
IL23A MAPKAP1 LHFPL6 SH2D2A TAF11 PF4 ECE2 FES DNAAF4 RUMY3 DDX19B UBALD1 SCFD2 MT1E LATS2 VSTM4 SLC4A8 TOX3 RASL10B CBFB PLD3 ADRA1D OVCH2 MFAP1 SULT4A1
ZFAND2B NFKBIE FDX1 FAM219B GABRA2 FANCB CNNM1 NOL7 FASTK EID2 ARHGEF18 RGP1 RPS7 FBXW10B PLXNA1 CLC TMEM33

Set: PPM1M
protein phosphatase, Mg2+/Mn2+ dependent, 1M.  (NCBI Entrez Gene Database, 132160)
